# Rat heart 4 months vs 28 months GDS3102 aging:125

Organism: Rattus norvegicus
Source: Enrichr library Aging Perturbations from GEO
Set type: genes differentially expressed between older and younger samples
Resource: http://www.ncbi.nlm.nih.gov/geo/

Up-regulated or higher (300):
Acta1 Actg1 Ahnak Akip1 Akr1a1 Alas2 Aldh1a1 Ankrd1 Ankrd23 Anxa2 Anxa5 Apoe App Atp5if1 Atp5me Atp5mk Atp6v1d Atp6v1f B2m Bex1 Bgn Bnip3 Bnip3l Bpgm C1s
C4a C7 Calm2 Casq2 Ccdc80 Ccn2 Cd151 Cd59b Cd63 Cd81 Chchd10 Chi3l1 Ciao2b Clu Cops9 Cox17 Cox6a2 Cox7c Crispld2 Cryab Crym Csrp3 Ctsb Dab2 Dcn
Ddt Dpt Dstn Dynll1 Dynlrb1 Ecm1 Eef1a1 Eef1b2 Eef1g Efemp1 Ehbp1 Ehd4 Eno1 Fbn1 Fbxl22 Fhl1 Ftl1 G0s2 Gadd45a Glul Gpc1 Gpx1 Gpx3 Gpx4 Grn
Gsta1 Gstp1 Gtf2a2 Gyg1 HBA1 Hbb-b1 Hcfc1r1 Hmgn1 Hmgn2 Hopx Hsd11b1 Hsp90aa1 Hsp90b1 Hspb1 Hspb3 Hspb6 Hspb7 Hspb8 Ifi27 Ifi27l2a Ifitm1 Ifitm3 Igfbp7 Irf7 Iscu
Ivns1abp Klhl41 Lgals1 Lgals3 Lmod2 Hbbl1 LOC100360056 Eef1a1l2 LOC100360491 LOC100362049 LOC100363838 Zfas1 LOC257642 Hba-a3 Depp1 Rpl37a-ps12 Rps2-ps42 Hbb-bt Stmp1 Loxl1 Ltbp4 Lum Ly6e Lyz2 Maoa
Mef2c Mfap4 Mgp Mgst1 Mlip Mrfap1 Myh7 Myl12a Myl6 Myl7 Myom2 Myzap Naca Ndrg2 Ndrg4 Ndufa12 Ndufab1 Ndufb4 Ndufb6 Ndufc1 Ndufs5 Nedd8 Nexn Nfkbia Nicn1
Nop10 Npc2 Nppa Nppb Npy Nrap Nsa2 Oaz1 Pabpc1 Pam Pdcd5 Pdgfra Penk Pgpep1 Pls3 Pole4 Pomp Postn Ppia Ppp1r3c Ppp2r3a Prnp Prss23 Ptgr1 Ptp4a1
Ptprr Rack1 Rcan1 C10h17orf58 Rhob Rhobtb1 Rpl10 Rpl10a Rpl11 Rpl12 Rpl13a Rpl15 Rpl17 Rpl18a Rpl19 Rpl21 Rpl22 Rpl22l1 Rpl23 Rpl23a Rpl26 Rpl27 Rpl27a Rpl28 Rpl29
Rpl3 Rpl30 Rpl31 Rpl32 Rpl34 Rpl35 Rpl36a Rpl36al1 Rpl37 Rpl38 Rpl4 Rpl41 Rpl5 Rpl6 Rpl7 Rpl7a Rpl8 Rpl9 Rplp0 Rplp1 Rps10 Rps11 Rps12 Rps14 Rps15
Rps15a Rps16 Rps17 Rps18 Rps19 Rps20 Rps21 Rps23 Rps24 Rps25 Rps26 Rps27 Rps27a Rps28 Rps29 Rps3 Rps3a Rps4x Rps5 Rps6 Rps7 Rps8 Rps9 Rpsa Rsad2
S100a11 S100a4 S100a9 Scn7a Scpep1 Sec61g Serbp1 Serf2 Serping1 Sh3kbp1 Skp1 Slfn3 Slmap Smpx Snrpel1 Snx3 Sorbs2 Sparcl1 Spcs1 Spta1 Sptan1 Tax1bp1 Tcap Tceal9 Tgm2
Timm10 Timp2 Tma7 Tmed10 Tmem258 Tmsb4x Tomm7 Tpd52l1 Tpm4 Tpt1 Trim54 Trim72 Tsc22d1 Tuba1c Tubb4b Txnip Uba52 Ubb Uqcrb Vdac1 Vim Wdr83os Ybx3 Zfp36l1 Zwint

Down-regulated or lower (300):
Pgk1, Yjefn3, Mtch2, Mapkapk2, Uqcr11, Ndufb11, Prdx6, Slc25a4, Cmbl, Nptn, Sgca, Cox6a1, Aqp7, Uqcrc2, Fkbp4, Gja1, Atp5po, Cs, Suclg1, Oxr1, Grcc10, Fitm2, Hjv, Mlf1, Ndufv3,
Atp5f1d, Ccl5, Acadm, Ndufb10, Hnrnpu, Ndufa3, Echs1, Uqcrc1, RT1-Da, Coq8a, Cox4i1, mt-Co2, Ndufs6, mt-Cytb, mt-Nd2, Mfn1, Rps2, Aldoa, Ldha, Ndufs3, Oxct1, Atp5pf, Hhatl, Atp5mc1, Atp2a2,
Palld, Reep5, Etfa, Gatd3a, Atp5mc3, Ppp1cb, Cox7a2, Lrrc10, Mmut, Coxfa4, Etfdh, Fdx1, Dsp, Tuba8, Chpt1, H3f3b, Bckdhb, Adss1, Atp5mg, Ybx1, Tmem50b, Myh6, Mgst3, Acot13, Col3a1,
Ckm, Pdk1, Acsf2, LOC100910973, Myl3, Coa5, Rpl3l, Atp5f1b, Slc35f5, Got1, Gapdh, Hsp90ab1, Coq10a, Ndufb5, Eif1, Mb, Aldh6a1, Alox15, Mpc1, Mybpc3, Vdac2, Atp1b1, Timm23, RT1-Db1, Ttn,
Hspa5, Cox6c, Eci2, Got2, Serinc1, Alas1, Btbd1, Higd1a, Tfrc, Pcmtd2, Ndufa2, Ubc, Ephx2, Lamb2, Pebp1, Stat4, Smim20, Sdhc, Pink1, Rassf3, Ppp1ca, Phyh, Psma7, Cox5b, Mdh2,
Ecsit, Map1lc3a, Psmd2, Hadh, Crip2, Pnrc1, Eif4a2, Fndc5, Gsn, Ndufv1, Idh2, Ogdh, Psmb1, Lpl, Nnt, Pkm, Slc25a20, Dmpk, Psmb7, Etfb, Perm1, mt-Co1, Acat1, Cpe, Aco2,
Ndufs7, Akr1b1, LOC100912727, Nudt4, Ccdc141, LOC678880, Atp5f1c, Lims2, Cisd1, Pdhb, DDIT4L2, Fyco1, Ndufs8, Cd74, Sdha, Epas1, Myoz2, Acads, Hadhb, Ndufb7, Plpp3, Pgam2, Sparc, Myl2, Bckdk,
Hnrnpk, Pfkm, Acadvl, Ndufs1, Slc38a2, Ech1, Des, Tpm1, Acsl1, Cyc1, Cmya5, Sypl1, RT1-Bb, Hspe1, Psmc5, Cox6b1, Atp5f1e, Actb, Cox5a, LOC100365106, Chchd3, Sdhb, Coq9, Slc4a1ap, Asb2,
Prkaa2, Pln, Uqcrfs1, Pdha1, Fhl2, Jph2, Vdac3, Ackr3, Decr1, Ndufs2, Lrrc39, Acadl, Ndufa11, Dld, Hadha, Tpi1, Hibadh, Eid1, Atp5mc2, Cycs, Ptma, Plpp7, Arl6ip5, Ckmt2, Cav2,
Eno3, Prdx5, Eef1a2, Hsdl2, Slc2a4, Myom1, Hspa9, Cd36, Atp1a2, Psmc2, Samm50, Fth1, Hsd17b10, Schip1, Pdk4, Cox8b, Fbxo6, Mdh1, Uqcc2, Psme1, Fkbp3, Ldhb, Ndufa6, Tmem65, Clpx,
Sdhd, Myocd, Prdx3, Mocs2, Gdi2, Rangrf, Ndufv2, mt-Nd1, Sucla2, Pde4dip, Sod1, Sod2, Atp5mf, Ndufa9, Ywhah, Zfp106, Fabp3, Ghitm, Cox7b, Crat, Dhrs7c, Micos13, Wfdc1, Tnni3, Pygm,
Ginm1, Acaa2, Atp5f1a, Atp5pb, Ryr2, Psmc3, Idh3g, Mylk3, Banf1, Mlycd, Ano10, Actn2, Ndufb9, Macrod1, Psmb9, mt-Nd3, Idh3b, Ndufa8, Prkar1a, Slc25a3, Bsg, Fh, Rrad, Acss1, Rcan2

Study: GDS3102
